Set: BRD-K26818574_-666_A375_6.0_h_10.0_um
Species: Homo sapiens
Database: Harmonizome dataset LINCS L1000 CMAP Signatures of Differentially Expressed Genes for Small Molecules
Set type: small molecule perturbation
Association: gene-small molecule associations by differential expression of gene following small molecule perturbation
Measurement: gene expression by L1000 assay

Increased expression (32):
- DDIT4 (DNA damage inducible transcript 4)
- GLRX (glutaredoxin)
- INSIG1 (insulin induced gene 1)
- NRN1 (neuritin 1)
- VEGFA (vascular endothelial growth factor A)
- BNIP3 (BCL2 interacting protein 3)
- NDRG1 (N-myc downstream regulated 1)
- MXI1 (MAX interactor 1, dimerization protein)
- BNIP3L (BCL2 interacting protein 3 like)
- HMOX1 (heme oxygenase 1)
- P4HA1 (prolyl 4-hydroxylase subunit alpha 1)
- GPI (glucose-6-phosphate isomerase)
- SOD2 (superoxide dismutase 2)
- BHLHE40 (basic helix-loop-helix family member e40)
- PHLDA2 (pleckstrin homology like domain family A member 2)
- TNIP1 (TNFAIP3 interacting protein 1)
- HK2 (hexokinase 2)
- PFKP (phosphofructokinase, platelet)
- TSPAN7 (tetraspanin 7)
- ENO1 (enolase 1)
- ALDOC (aldolase, fructose-bisphosphate C)
- CD55 (CD55 molecule (Cromer blood group))
- PGK1 (phosphoglycerate kinase 1)
- TFPI (tissue factor pathway inhibitor)
- CLEC2B (C-type lectin domain family 2 member B)
- ENO2 (enolase 2)
- SLC2A3 (solute carrier family 2 member 3)
- 1060P11.3
- HILPDA (hypoxia inducible lipid droplet associated)
- ADM (adrenomedullin)
- HBB (hemoglobin subunit beta)
- EGLN1 (egl-9 family hypoxia inducible factor 1)

Decreased expression (6):
- DLK1 (delta like non-canonical Notch ligand 1)
- DNAJB1 (DnaJ heat shock protein family (Hsp40) member B1)
- HSPA1A (heat shock protein family A (Hsp70) member 1A)
- PLEKHF2 (pleckstrin homology and FYVE domain containing 2)
- RBP1 (retinol binding protein 1)
- SPRR3 (small proline rich protein 3)
